Gene list: Perturb_7324_OE_K77R_SRP092031
Species: Homo sapiens
Database: Harmonizome dataset PerturbAtlas Signatures of Differentially Expressed Genes for Gene Perturbations
Description: OE perturbation targeting K77R in HEK293T cell line (Study accession: SRP092031) (PerturbAtlas)
Set type: gene perturbation
Association: gene-gene perturbation associations by differential expression of gene A following perturbation of gene B
Measurement: gene expression by RNA-seq

Increased expression (4):
- RBM25 (RNA binding motif protein 25)
- CA2 (carbonic anhydrase 2)
- ADAMTS1 (ADAM metallopeptidase with thrombospondin type 1 motif 1)
- LRATD2 (LRAT domain containing 2)

Decreased expression (1):
- RPS27A (ribosomal protein S27a)
